Organism: Homo sapiens
Source: CM4AI KOLF21J CRISPRi Gene Perturbation Atlas, Harmonizome

Up-regulated genes (234):
ABCA4 ABCC5 ABCC9 ACER1 ACKR1 ACKR2 ADAM2 ADGRA1 ADGRE5 ADRA1B AJM1 ALDOB AMIGO1 ANGPTL8 AOC1 APOBEC1 APOL1 APOL6 ARHGAP36 ASB10 ASIC3 ATF6B ATP10B ATP11A ATP6V0A2
AWAT1 BDKRB1 C10orf105 C10orf53 C17orf67 C8orf74 CATSPER3 CATSPERH CBY2 CCDC13 CCDC39 CCDC82 CCL27 CDC40 CEP104 CIB3 CLEC11A CLEC1B CLEC2A CLEC7A CLXN COL26A1 COL6A5 COPZ2 COX6A2
CRISP1 CSTA CTSV CTXND1 CUX2 CXCL16 DCAF4L1 DDX18 DDX27 DEPTOR DIAPH3 DIP2A DIRAS2 DNAAF6 DNPEP DUSP8 DYNLT4 E2F4 EDAR EDN2 EGR3 EIF2AK3 ENTPD3 EVI2A EXPH5
FAM3D FANCC FGD2 FGF17 FGR FLYWCH1 FOLR1 FOXE3 FOXL1 FPR2 FRG2C FXYD3 GNL2 GOLGA6L4 GPR35 GYPB HBZ HIRIP3 HLX HOXB1 HSPA6 IFITM5 IL17REL IL2RB INSL6
IRF5 IRX5 KCNE2 KIAA0040 KIAA0408 KLRF1 KRT19 LACTB LGI3 LILRA6 LIPJ LMNTD1 LMOD2 LMOD3 LOC124903372 LOC124906010 LST1 LYPD1 MAP3K19 MARCO MCHR1 MDFIC MEOX2 MGAT4D MICB
MLKL MPL MRFAP1 MRPS21 MT1X MUC20 MUCL1 MUSK MYL3 MYLK3 MYO9A NBPF8 NCF1 NDRG1 NKRF NOTUM NPAP1 NPPC NRN1 NRXN3 NXNL1 OLIG1 OOSP3 OR2L2 OR52E5
OR52L1 OSBPL10 OTOF PAK5 PARVG PATE4 PAX9 PCF11 PCP2 PCYOX1 PDE6A PDYN PKD2L2 PLA2G15 PLA2G4D PLA2G7 PLEKHG2 PLOD2 PRKACG PSD2 PSG8 PSMA8 PTPRC PYHIN1 RIIAD1
RNASE6 RNF17 RNF222 SACK1A SEC14L3 SELE SERTM2 SGSM3 SH2D1B SIGLEC7 SLC67A2 SLC7A9 SLC9A8 SMIM10L1 SOCS4 SORL1 SPATA31H1 SPMAP1 STEAP4 STYXL1 SULT1C3 SULT2A1 TAF1 TBC1D1 TBC1D14
TBCCD1 TBX20 TCF25 TEKT3 TEX13D TLE7 TLR7 TMEM237 TMEM86B TPK1 TRIB1 TRIM77 TRPC5OS TRPM8 TSPYL6 TSSK1B TTC29 TUBAL3 UBAP2 UQCC5 USP17L2 USP50 UTS2R WDR93 WNT8B
XKR7 ZCCHC18 ZFAND3 ZFP36L1 ZFP41 ZFP92 ZMYM4 ZNF266 ZSCAN23

Silenced gene: CHTOP
